# SA-1938219

Organism: Homo sapiens
Source: Enrichr library LINCS L1000 Chem Pert Consensus Sigs
Set type: genes differentially expressed after treatment with a drug or compound
Resource: https://maayanlab.cloud/sigcom-lincs/#/Download

Up-regulated or higher (248):
ABCA12, ABCC4, ACOT7, ACSM3, ACTR3, ADH5, AFP, AHSG, AKR1B10, ALB, AMBP, AMMECR1, APOA1, APOA2, APOB, APOC2, APOC3, APOH, ARG1, ARHGEF18, ASPM, ATG3, ATP2A3, ATP8B1, BCHE,
BCL11B, BEX3, BMP2, BTG3, C4BPB, C5, CADM1, CAMK2N1, CAPN3, CAPZB, CAV1, CCL5, CCNA2, CD69, CDC20, CDC25B, CDC45, CDCA4, CDKN3, CGA, CHGA, CKM, CLGN, COG7, COL4A6,
COL7A1, COMT, CORO1A, CREB3L1, CREBBP, CRLF1, CSRP1, CXCL13, CXCL9, CYCS, DCK, DDX39A, DDX3Y, DES, DHRS2, DNAJC12, DNAJC9, DSP, EIF1AY, ENO2, ERI2, FABP1, FAM162A, FBXW12, FCMR,
FGA, FGB, FGG, FGL1, FN1, FOXD1, FOXF1, FST, FUS, G3BP1, GATA6, GC, GCLC, GDE1, GEM, GLI2, GNMT, GPER1, GPNMB, GPR88, GREB1, GSTM3, HAUS2, HIGD1A, HMG20B,
HMGB2, HNRNPH1, HOXA11, HP, HPGD, HPX, HSD11B2, IGFBP1, IL1B, IL1RN, IL2RG, IL6ST, IPO7, IRS1, ITIH2, KAT2B, KCTD5, KDM5D, KIF5B, KIT, KLF10, KLK11, KLK12, KPNA2, KRAS,
KRT1, KRT16, KYNU, LEF1, LGALS3BP, LMO4, LUC7L3, LYPD1, MAN2A1, MATN2, MAZ, MFSD12, MIA, MICU2, MORF4L1, MTDH, MUC5B, MYBL1, MYRF, NARF, NCK2, NDE1, NFATC2IP, NKX2-2, NPR3,
NPTN, NRIP1, NSG1, NUSAP1, OAZ1, ODC1, OLFM1, ORM1, PAEP, PAK6, PDCD10, PDIA3, PENK, PFN2, PGK1, PHLDA2, PHTF2, PIM1, PITPNC1, PKP1, PLA2G15, PLK1, PMEL, PNMA1, PPP4C,
PRDX4, PRKCB, PRKCQ, PRPS2, PRR11, PTDSS1, PTPRCAP, PTTG1, QPRT, RAB5IF, RAD23B, RAMP1, RAP1B, RBP1, REEP1, RGS20, RNF167, RPL10, RPS4Y1, RRS1, RUNX3, SCG5, SCML1, SCRN1, SDC2,
SERPINB2, SERPINC1, SERPINE2, SGPP1, SH3BGRL, SHB, SLC2A1, SMS, SMTN, SNAP23, SPINK5, SPTSSA, SST, ST6GAL1, STAP2, SYNE2, TCEAL9, TCF21, TCIM, TFR2, TFRC, TGFBI, THBS1, TMEM38B, TMEM70,
TMOD1, TNC, TOB1, TOP2A, TOX3, TRAF5, TRIB1, TRPM4, TSEN2, TTR, TUBB2A, TYR, UCP2, UGDH, UGT2B15, UQCRB, USP22, VPS13C, WDR1, WT1, ZNF160, ZNF706, ZNF721

Down-regulated or lower (247):
ABLIM1, ACSL1, ADA, ADGRF5, ADGRL4, ADIPOQ, ADIRF, AKR1C3, ALDH1A1, ANXA1, AOC3, APLP2, APOL6, APOLD1, AQP1, ARHGAP29, ASPN, AZGP1, B4GALT5, BBOX1, BCL6, BEX1, BGN, BHLHE41, CALCRL,
CASP2, CCDC28A, CCL18, CCN1, CCN2, CCN3, CCR1, CD14, CD302, CD36, CD93, CDC42EP3, CDH3, CDH5, CEACAM6, CFD, CHI3L1, CHI3L2, CHN1, CHRDL1, CLU, CNN2, COL10A1, COL11A1, COL3A1,
COL5A2, CPA3, CRISPLD2, CRYAB, CSGALNACT1, CST3, CSTA, CXCL12, CYB5A, CYBB, CYP1B1, CYP4B1, CYTIP, DACH1, DCLK1, DCN, DCTD, DEPP1, DHCR24, DNAJB4, DOCK9, DPYSL3, DSE, DTX4, DYNC1I1,
EDNRB, EFNA1, EFR3A, EGFL6, EHD3, EIF2S3, EIF5A, ELMO1, EMCN, EMP1, EMX2, ENTPD1, EPB41L1, EPHA3, EPHX1, EREG, F13A1, FABP4, FABP6, FABP7, FAM107A, FASTKD5, FBXO2, FMO2, FOLR1,
FOSL2, FOXC1, FPR1, FRY, FTH1, FTO, FUCA1, GIMAP6, GNG11, GNS, GPC4, GPD1L, GPR183, GRIA2, HBB, HEBP2, HEY1, HGF, ICA1, ICAM1, ID1, ID4, IFI27, IFI6, IFIT1,
IFITM3, IFNGR1, IGFBP6, IL33, IRS2, ITGBL1, KBTBD11, KCNJ16, KCNJ2, KDR, KIF5C, KRT15, KRT5, KRT7, LAT2, LGMN, LGR5, LIMCH1, LTF, LUM, LXN, MAGI2, MAOA, MAP3K5, MAP7,
MCTP1, MDFIC, MERTK, MET, MFAP5, MGP, MLEC, MME, MNDA, MRPL33, MT1M, MTUS1, MXRA5, NAP1L3, NEBL, NNMT, NOTCH3, NTRK2, NUP85, NXT2, PARP2, PCOLCE, PDE4B, PDGFD, PDGFRA,
PDZK1IP1, PELI1, PFKFB3, PIK3C3, PLAAT3, PLS3, PLSCR4, PMP22, PNMA8A, PODXL, POLR1D, PON3, POSTN, PPFIBP2, PSAP, PTPRE, RAB11FIP1, RARRES1, RASSF2, RBKS, RBM47, RCBTB2, REL, RGS5, RIN2,
RPA3, RPS6KA2, SCGB1A1, SCGB1D2, SCGB2A2, SCN3A, SECTM1, SEMA5A, SEMA6A, SFRP4, SHC1, SIRPA, SLC11A2, SLC39A8, SLPI, SNX10, SORBS2, SPARC, SPARCL1, SPINT2, SPRY1, STK17B, STK39, STT3A, TACSTD2,
TAGLN, TCEA2, TCN1, TCN2, THBD, THEMIS2, TLR1, TLR4, TM4SF1, TNFAIP2, TNFAIP6, TNFSF10, TRIM29, TTC27, VCAN, VTCN1, ZBTB18, ZDHHC4, ZFPM2, ZNF423, ZNF552, ZNF586
